# BMS-299897

Organism: Homo sapiens
Source: Enrichr library LINCS L1000 Chem Pert Consensus Sigs
Set type: genes differentially expressed after treatment with a drug or compound
Resource: https://maayanlab.cloud/sigcom-lincs/#/Download

Up-regulated or higher (245):
ABCC10, ACO1, ACP2, ACSL1, ADAMDEC1, ADARB1, ADCY1, ADCY9, ADGRL3, ADH1B, ALDOB, AMPH, ANGPTL3, APCS, APMAP, APOB, APOC1, AQP3, ARFGAP2, ARG1, ARID5B, ARNT2, ASS1, ATP2B1, ATXN10,
AZGP1, BASP1, BEX3, C4BPA, CA10, CAPN1, CBS, CCL19, CCNE2, CD40, CDC25B, CDC42EP3, CDC7, CDH2, CENPE, CENPT, CNR1, CP, CPB2, CPS1, CR2, CRP, CRYM, CXCL9, CYB5A,
CYP1A2, CYP2C8, DCK, DEGS1, DEXI, DIPK1A, DLC1, DNAJA3, DPP4, DST, DUSP2, EFNB3, ELOVL6, EMP3, ENTR1, EPHB2, EPHB6, ETF1, EXT1, F12, FABP6, FADS3, FASN, FERMT2, FGFR2,
FMO5, FOLR1, FOXF2, FSD1, FTH1, FUT1, G3BP1, GABBR1, GAL, GBE1, GC, GINS1, GNG12, GOLGA8A, GRIA2, GRWD1, GSTT2, GTSE1, HAUS3, HBD, HLA-DOB, HMGCS1, HMGN4, HMMR, HOPX,
HOXA10, HSD17B6, IL11RA, INPP5A, IRS2, ITIH1, ITIH3, KANK1, KLHL9, KRT7, L1CAM, LPCAT1, LRRC40, MAB21L1, MAOA, MAP3K5, MAP3K7CL, MAP7, MBNL2, MBOAT7, MCM5, MEIS1, MEST, MGAT2, MICAL3,
MINPP1, MIOS, MS4A1, MSLN, MSMO1, MSRA, MT1E, MT1M, MTCL1, MTCL2, MYBL1, NAV2, NBEA, NEDD4L, NEIL1, NETO2, NF2, NMU, NNMT, NOTCH2, NOTCH2NLA, NPTX1, NUSAP1, OBSL1, OIP5,
PAX5, PCID2, PCP4, PDE4A, PDLIM2, PFKM, PLPPR1, POLE2, POLG2, PON1, PON3, PPL, PRG2, PRKCI, PRKD3, PSG5, PUDP, PXDC1, PXDN, PYROXD1, QPRT, RACGAP1, RANGAP1, RAPGEF2, RBM6,
REEP1, RFTN1, RGS13, RND3, ROCK2, RRAS2, RTN1, RTN2, RUFY3, SDC3, SEC23A, SEMA3F, SEMA5A, SETMAR, SEZ6L2, SFTPA2, SFTPB, SFTPC, SGK1, SHOX2, SIKE1, SLC2A2, SLC34A2, SLC39A8, SMURF2,
SOCS2, SOCS5, SPINK2, SPON2, SPRED2, STAG3, STAP1, STMN2, SUPV3L1, TARDBP, TFPI, TFR2, TFRC, TGFB1I1, TLE1, TMEM131L, TMEM14A, TMEM14B, TMEM176B, TMEM97, TMSB15A, TNC, TNNT1, TNS3, TOP2A,
TRAF5, TRIM2, TSEN34, TSPAN12, TSPAN9, TXNDC9, UGT2B28, UGT2B4, VOPP1, VPREB3, WASF1, WEE1, ZBTB18, ZBTB20, ZCCHC10, ZNF239, ZNF318, ZNF512B, ZNF83, ZWINT

Down-regulated or lower (244):
A2M, ABCG2, ABHD6, ACTA2, ADA2, ADAM10, ADD3, AGR2, AKIRIN1, AKR1B10, AKR1C3, ALDH1A1, ALDH1A3, APBB2, ARHGEF2, ARHGEF6, ASAP1, ASPN, ATF3, ATF4, ATP6V1G1, BBX, BGN, BHLHE41, BPGM,
BRD2, BTG1, BTG2, C5AR1, CANX, CAPRIN1, CARMIL1, CCN2, CCNG1, CCR1, CD74, CD93, CDKN1A, CEACAM1, CEACAM5, CEACAM6, CEBPG, CH25H, CHST11, CHST15, CLEC2B, CNIH3, COL15A1, COL1A2, CPA3,
CSF1R, CSGALNACT1, CSTB, CTSK, CTSZ, CX3CR1, CXCL1, CXCL2, CXCL3, CXCL5, CXCL8, DAZAP2, DDIT3, DDIT4, DHRS9, DKK1, DNAJB6, EIF1AY, EIF3A, EIF5, EMP1, ENTPD1, ERG, EXOC5, F2RL1,
FABP5, FABP7, FCGR3B, FGFR1, FLNB, FRMD4B, FRZB, FXYD3, FYB1, G0S2, GALNT12, GAPDH, GASK1B, GATA6, GEM, GIMAP4, GIMAP6, GNA13, GNA15, GNAI1, GPM6B, GPX2, GSN, HERPUD1, HLA-DQA1,
HLA-DRB1, HMOX1, HS3ST1, IER3, IKZF1, IL1RN, IL2RG, IRF1, ITGA6, ITM2A, JAG1, KIF13B, KLF2, KRT19, KRT6A, LAMP3, LCP2, LMO4, LPAR6, LY6D, MAFB, MAGED2, MAN1A1, MAP1LC3B, MCTP1,
MED1, MERTK, MGP, MICAL2, MMP1, MMP10, MMP12, MMP7, MNDA, MUC13, MUC5AC, MYB, MYH11, MYLK, NHERF1, NOLC1, NPC1, NR1D2, NRBF2, NT5C2, OAS1, OAS2, OLFML2B, OPTN, PADI2,
PAK1, PAPSS1, PEBP1, PEG3, PGF, PHLDA1, PI3, PLAAT3, PLAU, PLAUR, PLN, PLVAP, PMAIP1, POPDC3, POSTN, PRKCH, PRNP, PROM1, PTPRN2, RAB11FIP1, RALB, RARRES1, RBP1, RCAN1, RCBTB2,
RGS10, RGS2, RNF128, RRAD, RRAGD, RRS1, RSAD2, RYBP, S100A7, S100A8, S100A9, S100P, SAMD9, SAT1, SELE, SELL, SERINC5, SERPINA3, SERPINB1, SERPINB3, SERPINB4, SFRP4, SIX1, SLA, SLC1A4,
SLC2A3, SLC7A11, SORL1, SOX9, SPARC, SPATS2L, SPINK1, SPINT2, SPP1, SPRR1A, SPRR1B, SPRR2B, SPRR3, SRC, STAR, STEAP1, STX1A, SULF1, SYNJ2, TACSTD2, TANK, TCN1, TENT5A, TFF3, TGFA,
TGFBR2, THBD, THBS4, TLR4, TM4SF1, TMOD3, TNFAIP3, TNFAIP6, TPD52, TSPAN8, UCHL1, VLDLR, VWF, WIPI1, WWTR1, XBP1, YWHAZ, ZFP36, ZNF423
